# TCFL5

Organism: Homo sapiens
Source: Harmonizome dataset CM4AI KOLF21J CRISPRi Gene Perturbation Atlas
Set type: gene perturbation
Association: gene-gene perturbation associations by differential expression of gene A following perturbation of gene B
Measurement: gene expression by RNA-seq

transcription factor-like 5 (basic helix-loop-helix).  (NCBI Entrez Gene Database, 10732)

Increased expression (198):
FBXW11, OR5P3, SLFN11, TNFRSF13B, CD19, CD1D, PGAM4, MAGEA2, UGT1A8, PIGZ, OVGP1, ARHGDIB, TLR6, IL5, CD79A, OR51B5, ERVFRD-1, OAS1, PCDHA7, KLF17, IER3, CASP4, DLL4, TMEM121, SPINK13,
RNF8, MUC22, TREML1, ITIH6, THEMIS, PLEKHG6, FABP12, PRODH, TM4SF20, AZGP1, PAX9, TUBB1, KCNRG, LYNX1, BIRC3, CA9, STEAP4, KIF1C-AS1, SMIM41, YAE1, ANGPTL8, VSIR, SPATS1, ALDOB, SOHLH1,
GPR35, ACOD1, PLPP4, SPDYE9, NOTCH2NLB, C1orf232, TMEM238L, SMIM43, SMIM31, MYMK, CFAP276, CATSPERZ, GPR33, LOC124906892, SAMD11, VCX3A, S100P, CCR9, NPFF, APOBEC4, APOBEC1, RNF113B, FMR1NB, GATA5, ZNF705D,
SPI1, KRT86, FIMP1, CEACAM8, APOBEC3H, ASB4, MYPN, GC, PGC, C22orf42, C20orf144, MDGA1, ZNF843, FOSB, UTS2R, ANKRD55, NT5DC4, TIGIT, PDCD1LG2, TMIGD3, PTGDR, DLX2, TBC1D21, C5AR2, ABCA10,
SMYD1, P2RX1, TTC9B, SPINK9, MKRN3, PRAMEF12, CRYBB3, MCCD1, ETNPPL, SYNE3, ERICH4, ERICH3, SHOX2, CCL27, LRRC43, PRR23A, SERPINA5, ABCA13, POTEE, PRSS33, NLRP5, EPHB3, NLRP7, NLRP9, EOMES,
BOD1L2, IRX5, PITX2, TEX26, FAM161A, ZNF831, EIF4E1B, MTOR, TECTB, OR6J1, GPR171, NKPD1, TSPAN19, ALLC, GAS2L2, CD8A, LGALS12, AFF4, ANHX, INSM1, INPP4A, ANGPTL3, PATE2, GPR149, AOC2,
ZNF692, MMD2, LEAP2, XKR4, ANXA9, PRKCE, PTH2R, FPGT, ZNF66, PRAG1, EDARADD, SVIL, FLI1, CYP2F1, CCDC38, PCDHB12, CPLX1, BOLA2B, ZNF678, PRRC1, FZD6, NR1D2, GFM1, LRSAM1, SEC24A,
APC2, LRRC27, LRRC34, RHBDF2, RALYL, CDH15, GBE1, TRIM39, RNF38, NPTX1, CSRNP2, ERI2, USHBP1, SMARCC2, RNF26, NT5DC3, PPP1R15A, FAM228B, PIP5K1A, HDX, MRPL42, TRAF1, ANGPTL4

Decreased expression (125):
CFAP299, HYPK, ASNS, PRR29, LHX6, NPB, PRSS21, ASCL2, IL17D, TNS2, PPP1R3C, TGM6, NELL1, ZNF829, MFNG, DGAT2, KCNJ12, GUCY2D, PTGFR, GABRA4, CPHXL2, EPOP, RIPK4, MUSTN1, LTV1,
HIF1AN, OVOL1, SSBP1, DTX2, CLDN5, H4C12, FAM153A, NECAB2, ECEL1, ZBTB42, GABRA1, ATL1, APOB, TEX19, LHX2, IP6K3, SPEF1, NTN5, GDPD5, CEL, DYDC1, TMEM74B, TDRD12, SEMA7A, PSORS1C1,
CHST5, DDX60, FRAT1, UPK1A, APBB1IP, ZNF593, SARS1, DNAJC7, WDR5B, C1orf167, TANK, AHNAK2, CYP7B1, SET, GTPBP8, MED28, CFTR, SLC24A4, SLC3A1, MYH11, OR2H2, RSL1D1, ATP13A2, DHX36, MYOZ1,
HINT1, PRKD3, DAZL, ODAD2, KIAA0825, UBE2T, PRRG3, DCTN2, BCL7B, EFHC2, BAZ2B, TMSB4X, TMPRSS2, GLDN, JSRP1, OR1F1, IL4R, CASR, JMJD4, TMEM186, EIF1, C22orf39, EIF4A3, TCFL5, HMGN3,
GUSB, TMOD2, PPARG, KANK4, INKA1, VSIG1, TDP2, SYNPO2L, GAMT, RBL2, MSL1, MEF2B, STAC2, DHRS2, EPHX2, LOC102723564, SERPING1, DHRS12, BRMS1, TIMM21, GPRIN1, NANOG, TSFM, WIZ, CLCN5
